# BRD-K68407802_KIN001-055_HCC515_24_h_0.04_um

Organism: Homo sapiens
Source: Harmonizome dataset LINCS L1000 CMAP Signatures of Differentially Expressed Genes for Small Molecules
Set type: small molecule perturbation
Association: gene-small molecule associations by differential expression of gene following small molecule perturbation
Measurement: gene expression by L1000 assay

Increased expression (38):
DSP, MAOB, F12, EFHD1, SLC15A2, SLC2A5, AGR2, MMP7, SLC1A1, TPD52L1, LPAR1, SLC12A2, CHI3L1, PENK, TUBB2A, PLA2G2A, NAT1, 1060P11.3, TTN, TIMP3, TNC, CLPTM1, NNMT, CASP7, ID2,
ME1, TFAP2B, TNNC1, SOX11, TNFAIP6, RARRES1, SOD2, CLU, MB, TBX3, CST6, PDZK1, COMT

Decreased expression (30):
- RGS5 (regulator of G protein signaling 5)
- MAN2A1 (mannosidase alpha class 2A member 1)
- SRRM2 (serine/arginine repetitive matrix 2)
- HTRA1 (HtrA serine peptidase 1)
- RAD51C (RAD51 paralog C)
- RGS10 (regulator of G protein signaling 10)
- ODC1 (ornithine decarboxylase 1)
- PDGFC (platelet derived growth factor C)
- HLA-DQA1 (major histocompatibility complex, class II, DQ alpha 1)
- NCAM1 (neural cell adhesion molecule 1)
- SPOCK1 (SPARC (osteonectin), cwcv and kazal like domains proteoglycan 1)
- NDNF (neuron derived neurotrophic factor)
- LYZ (lysozyme)
- CLEC2B (C-type lectin domain family 2 member B)
- IGFBP5 (insulin like growth factor binding protein 5)
- FLRT2 (fibronectin leucine rich transmembrane protein 2)
- CLC (Charcot-Leyden crystal galectin)
- AEBP1 (AE binding protein 1)
- PLLP (plasmolipin)
- ASPN (asporin)
- CDH11 (cadherin 11)
- SAT1 (spermidine/spermine N1-acetyltransferase 1)
- PIP4K2A (phosphatidylinositol-5-phosphate 4-kinase type 2 alpha)
- CLTB (clathrin light chain B)
- CCND2 (cyclin D2)
- PTCH1 (patched 1)
- CPE (carboxypeptidase E)
- ARL4C (ARF like GTPase 4C)
- DPYSL3 (dihydropyrimidinase like 3)
- LGALS1 (galectin 1)
